CRCGN009_HEPG2_24H:L23
Homo sapiens, Harmonizome dataset Carcinogenome Chemical Perturbation Carcinogenicity Signatures

chlorphenamine 2.5 um perturbation at 24 h in HEPG2 (Carcinogenome)

Set type: small molecule perturbation
Association: gene-small molecule perturbation associations by differential expression of gene following small molecule perturbation
Measurement: gene expression by L1000 assay

Increased expression (26):
HERC6, CHMP6, P4HTM, GSTZ1, CEBPD, ATP11B, GPER1, NOTCH1, MEST, CIAO3, DDX60, PLSCR3, RRS1, INPP4B, C2CD2, ABCC5, TATDN2, LCN2, PMM2, ERI2, UFM1, IFIT1, DIPK1A, ISG15, PIH1D1,
SLC27A3

Decreased expression (23):
- GNAS (GNAS complex locus)
- TLR4 (toll like receptor 4)
- COG4 (component of oligomeric golgi complex 4)
- TARBP1 (tRNA guanosine 2 -O-methyltransferase TARBP1)
- HLA-DMA (major histocompatibility complex, class II, DM alpha)
- CSK (C-terminal Src kinase)
- LDHD (lactate dehydrogenase D)
- KDM3A (lysine demethylase 3A)
- MAP4K4 (mitogen-activated protein kinase kinase kinase kinase 4)
- DERA (deoxyribose-phosphate aldolase)
- LOC124907782 (dual specificity protein phosphatase 22)
- SLC7A5 (solute carrier family 7 member 5)
- PCNA (proliferating cell nuclear antigen)
- RNF167 (ring finger protein 167)
- PABPC1 (poly(A) binding protein cytoplasmic 1)
- SPANXB1 (SPANX family member B1)
- RNF130 (ring finger protein 130)
- FGFR4 (fibroblast growth factor receptor 4)
- TRAP1 (TNF receptor associated protein 1)
- LPA (lipoprotein(a))
- GYS2 (glycogen synthase 2)
- IARS2 (isoleucyl-tRNA synthetase 2, mitochondrial)
- CNKSR3 (CNKSR family member 3)
